Gene set: CPC015 MCF7 6H-flumethasone-10.0
Species: Homo sapiens
Database: Enrichr library LINCS L1000 Chem Pert
Set type: genes differentially expressed after treatment with a drug or compound
Resource: https://clue.io/

Up-regulated or higher (8):
EI24 ATP2B3 PRKCD ZNF821 ABCA5 ATP6V1E1 HUS1 PPWD1

Down-regulated or lower (4):
CEP85, GYS1, TMA16, UGDH
